Organism: Mus musculus
Source: Enrichr library Aging Perturbations from GEO
Set type: genes differentially expressed between older and younger samples
Resource: http://www.ncbi.nlm.nih.gov/geo/

Up-regulated or higher (389):
Abhd3, Acot7, Adcy1, Agt, Aldh1a1, Aldh6a1, Aldoc, Apod, Appl2, Aqp4, Arl6ip5, Arpc3, Arxes2, Atp1a1, Atp1a2, Atp1b2, Atp5f1c, Atp5f1e, Atp5mc3, Atp5me, Atp5mf, Atp5mj, Atp5pb, Atp5pd, Atp5po,
Atp6v0d1, Avp, AY036118, B230337E12Rik, Baalc, BC094435, Bend6, Bex1, Bex2, Bex3, Bsg, Btbd3, Btg1, C1qbp, C330006P03Rik, Ca8, Cacybp, Cadps2, Calb1, Calb2, Calr, Cbln1, Cbln3, Cd81, Chchd10,
Chchd2, Chgb, Chmp4b, Chmp5, Chn2, Ckb, Cnbp, Cox4i1, Cox5a, Cox5b, Cox6a1, Cox6b1, Cox7a2, Cox8a, Coxfa4, Cryab, Csde1, Csrp1, Cstb, Cstf2t, Cyc1, Dbi, Ddx3x, Dek, Dennd11,
Dennd5a, Dhx15, Diras2, Dmxl2, Dnajb1, Dnajb9, Dner, Dstn, Dynll2, Dzank1, Edf1, Eef1b2, Eif1, Eif1b, Eif3f, Eif3i, Eif4a2, En2, Enpp5, Epc2, Exph5, Extl2, Fam107a, Fat1, Fat2,
Fau, Fh1, Fnta, Gabra1, Gabra6, Gatd3a, Gdi2, Gfap, Gja1, Gjb6, Glrb, Glrx5, Glul, Cycs, Gm10221, Gm10268, Gm10269, Gm13363, Gm14419, Gm16409, GM19420, Gm19579, Gm2710, Gm3150, GM3601,
Gnai1, Golga7, Gpx4, Grsf1, Gstm5, Gstp1, H2bc13, H2bc4, H3f3a, H3f3b, H3f5, Hax1, Hba-a2, Hbb-b1, Hexb, Hint1, Hmgn1, Hnrnpa0, Hnrnpk, Hopx, Hpcal1, Hpf1, Hspa1b, Hspa5, Id2,
Igip, Inpp5a, Iqschfp, Iscu, Itgb8, Itih3, Itm2b, Itpr1, Kcnk1, Klhl9, Lamp1, Lamtor5, Laptm4a, Laptm4b, Ldhb, Lgalsl, LHFP, Lin7a, LOC100048552, LOC100503721, LOC100504949, Lrrc58, Lxn, Fez1, Manf,
Map1a, Map1lc3b, Mapre2, Mcts1, Mdh1, Mdh2, Mff, Mgst3, Mindy2, Mobp, Morf4l1, Mpc1, Mt1, Mt2, Mt3, Psap, Naca, Nap1l2, Nap1l5, Ndfip1, Ndn, Ndrg2, Ndufa1, Ndufa2, Ndufa3,
Ndufa6, Ndufa7, Ndufa8, Ndufb10, Ndufb11, Ndufb4c, Ndufb5, Ndufb6, Ndufc1, Ndufc2, Ndufs2, Ndufs5, Ndufs7, Ndufs8, Ndufv2, Nefm, Neurod1, Nme1, Npm1, Nr1d2, Nrep, Ntsr2, Oaz1, Ociad1, Olfm3,
Paip2, Pcbp1, Pcdh8, Pcnp, Pcp2, Pcsk1n, Pdcd5, Pdia3, Pfn1, Pgrmc1, Phyhipl, Picalm, Pink1, Pkp4, Pla2g7, Plekhb1, Plp1, Pls3, Pltp, Pmch, Ppm1b, Ppme1, Ppp1cb, Ppp1cc, Ppp1r17,
Prdx1, Mbp, Psenen, Psma2, Psma4, Psmb4, Psmb7, Psmc3, Psmc5, Psmd14, Psmd6, Ptgds, Ptges3, Ptma, Pvalb, Qdpr, RAB1, Rabac1, Ran, Rbbp7, Resp18, Rgs8, Rheb, Rhoa, Rhoq,
Rida, Rnf115, Rnf227, Rpa1, Rpl10, Rpl10a, Rpl13, Rpl13a, Rpl14, Rpl14-ps1, Rpl15, Rpl17-ps9, Rpl18, Rpl18a, Rpl19, Rpl21, Rpl22l1, Rpl24, Rpl26, Rpl28, Rpl32, Rpl35, Rpl35a, Rpl36, Rpl36a, Rpl36al,
Rpl37a, Rpl38, Rpl39, Rpl7, Rpl7a, Rplp0, Rplp2, Rps10, Rps16-ps2, Rps20, Rps21, Rps24, Rps25, Rps27a, Rps27rt, Rps28, Rps5, Rps8, Rraga, Rtl8a, Rtl8c, Rtraf, S100b, Sbk1, Scg2,
Scg3, Sdhb, Selenom, Selenop, Septin4, Serpine2, Skp1, Slc17a6, Slc25a4, Slc2a1, Slc30a9, Slc38a1, Slc4a10, Snord47, Snrk, Snrnp27, Snrpe, Snx17, Snx3, Sorl1, Sparc, Sparcl1, Sphkap, Srp14, Stmn3,
Suclg1, Sumo1, Sumo2, Syt4, Tbca, Timp4, Tkt, Tmem178, Tmsb4x, Tomm20, Tpt1, Trappc3, Trf, Tspyl4, Ttc9, Ttr, U2af1, Ubc, Ube2e1, Ube2e3, Ubl3, Uqcrc1, Uqcrc2, Uqcrfs1, Uqcrh,
Vapa, Vbp1, Vdac2, Vdac3, Vim, Vps28, Xbp1, Ythdc1, Ywhah, Ywhaq, Zbtb11, Zbtb18, Zic1

Down-regulated or lower (211):
Atp1b1, Cplx1, Atp6v1g2, Cox6c, Calm2, Ppia, Snph, Cpne5, Mapk1, Arpp21, Mlf2, Adgrl1, Scg5, Gng3, Mast3, Nrsn1, Ngef, Mmd, Pld3, Itm2c, Uchl1, Vamp2, Fam81a, Basp1, Srsf5,
Rab6b, Rgs4, Gm16374, Stx1a, Rpl9, Scn4b, Apoe, Syp, Prkcb, Grm5, Ndrg4, Gpm6a, Camkv, Egr1, Clstn1, Gapdh, Cacng3, Rpl4, Celf5, Rgs7bp, Pebp1, Nrgn, Hpcal4, Aplp1, Pkm,
Saraf, Pde10a, Snhg11, Akap11, Gria3, Prnp, Gda, App, Gm4076, Eef1a1, Cspg5, Uba52, Actb, Add1, Rps29, Pcp4, Syt1, Apbb1, Serinc1, Ddn, Rplp1, Malat1, Meg3, Prkacb, Arf3,
Dkk3, Tuba1a, Ncdn, Snap25, Atp2b1, Rpl3, Nsg2, Astn1, Pabpn1, Rtn3, Arpp19, Rian, E430010N07Rik, Bhlhe22, Gria2, Tspan7, Map2k1, Nudt3, Ap2m1, Cyp46a1, 9130022E09, Cbx6, Ca11, Stmn1, Ube2v1,
Lamp5, Strn4, Syn1, Ppp3r1, Mef2c, Ccl27b, A730034C02, Pde1b, Mfge8, Ptprn, Rpl6, R3hdm1, Erdr1x, Rab15, Sptan1, Mir124a-1hg, Fnbp1l, Calm1, Rasgrp1, Lzts3, Chn1, Prickle2, Ppp3ca, Ttc3, Zwint,
Rps2, Chst1, Cpe, Sqstm1, Tspoap1, Actg1, Gm5526, A830039N20Rik, Cx3cl1, Hpca, Nckap1, Septin5, Eno1b, Ppp2r1a, Ppp1r1b, Ubb-ps, Got1, Lmo3, Gnb2, Npy, Ptk2b, Cck, Mtch1, Rtn1, Eef1a2,
Aldoa, GM19558, Tmem151a, Camk2n1, Tuba1b, Tppp, Kcnb1, Arhgdia, 8030445P17Rik, Arc, Atp5f1b, Icam5, Ndufa13, Cacna2d3, Ldha, Thy1, Ctxn1, Ncald, Sv2b, Gm6788, Kif5a, B830032F12, Cpne6, Gm8225, Slc22a17,
Stxbp1, Rasd2, Gucy1b1, Penk, Rpl41, Dapk1, Cfl1, Oaz1-ps, Kifc2, Sst, Pde2a, Cacnb3, Ppp1r1a, Trank1, Slc17a7, Cap2, Enc1, Ak5, Ptms, Pgk1, Cracdl, Selenow, Dpysl2, Snrpn, Vxn,
Zfp365, Dnm1, Gdi1, Miat, Adgrb2, Prkar1b, 9630010G10Rik, Creg2, Ap1s1, Rps23, A230058F20Rik

Gene list: Mouse brain 6 months vs 14 months GSE15129 aging:312
Study: GSE15129
